Gene set: A549 TRIAMCINOLONE ACETONIDE 10UM 24H
Species: Homo sapiens
Database: Enrichr library Sciplex Drug Perturbation Signatures 2025
Set type: genes differentially expressed after treatment with a drug or compound
Resource: https://jaspar.elixir.no/

Up-regulated or higher (500):
ZFHX3, ATP2A2, ADGRG6, PDK4, RNF103-CHMP3, UBC, UIMC1, P3H2, S100A6, PIAS1, CDC5L, CLASP1, STIM1, MT1X, JAK1, HPCAL1, ANXA1, STAT3, CC2D1A, CIDEC, ARHGAP9, DAG1, SEMA3C, NBEAL1, SYNE1,
SPTAN1, COX6B1, CDR2L, PATJ, CUEDC1, AFF1, TFCP2L1, PRR14L, HAVCR1, EARS2, COL4A4, ENTPD6, SLC27A2, RETSAT, ADAM9, SOCS6, NCKAP1, THOC2, CCDC186, GPC6, BCL2L1, TMCC1, MAP1B, CEP250, MAP2K2,
LCLAT1, MCFD2, ACTN4, PTPRG, TBC1D5, IL6R, SMARCC2, PPDPF, SCNN1B, CAVIN1, YARS1, ABTB2, ALDH1A1, MOB1A, UBAP1, DIAPH2, PPL, RAB11FIP1, CEP70, LAMP2, MTHFR, PARN, PPA1, ADAMTS10, TPD52L1,
FKBP5, ROCK1, IL6ST, EXOC4, ID1, UQCRH, SFTPA2, POTEF, PHLDB2, PCSK6, EZR, ATP6V0D1, HELZ, WDR33, CHPT1, EFNA5, TSC22D3, CCND3, LRRC23, DENND4A, MYO9A, OS9, TAF1D, RPS28, AHNAK,
WDR7, HIPK2, GTF2I, MAP3K9, TNS1, PACSIN2, MLXIP, HGD, SSR4, SYNE2, ERRFI1, PTK2, GOLPH3, SKAP2, PLS3, ATP5F1B, GIPC1, PROCR, DNAJB1, ARIH1, IQGAP2, MBNL1, SP100, HSPB1, NPEPPS,
DSTN, TBC1D2, SMIM44, PICALM, ASAP1, WIPF2, SDK2, LLGL2, SHROOM3, STRA6, C3, PDCD11, HERC4, BCL2L13, ZBTB20, PRKAG2, TOP6BL, VSTM2L, AHNAK2, MRPL41, CHKA, PLXNA2, FSTL3, NEDD4, COX8A,
ANGPTL4, MNAT1, PYGB, IFNGR1, DARS1, STARD13, CHORDC1, ESYT2, WNK1, BRD10, TEX264, BCL9L, KRT18, PLEC, ATP5F1C, FLII, ABHD12, AREL1, TNFRSF1A, LPAR1, CTSB, THSD4, EIF3K, TRIP11, LAMB1,
PLEKHA7, NNMT, KRT81, ABL1, MYL6, RPS18, BLTP3A, ANXA8L1, STK39, MICAL3, PXDN, RPS12, UBXN4, PEDS1, TNS3, TMEM164, RPL27, ITGB4, CCNI, BFAR, FGG, LDLRAD3, DYNC2I1, SERPINE1, ESD,
PSEN1, NFIA, PTCD3, DOCK9, SMIM29, DHX35, CTSD, STAT1, RNF4, MTDH, SBNO2, CEMIP2, NDRG1, PFKP, RPS3, USP8, IQGAP1, TRIM56, ASCC1, C1RL, PER1, CCDC80, TBC1D8, CHML, CD151,
RPH3AL, COL4A3, ATOH8, PNKD, TPM2, COX6A1, NFIB, ARHGAP32, SRGAP1, AKR1C2, ABLIM1, HADHA, TRUB2, HSD11B2, RNF115, WWC1, RAB11FIP3, CLMN, SERPINA3, RUSC2, FOXO3, ULK2, TRAM1, STX8, SLC17A5,
DNM2, SGMS1, ANKRD28, FOSL2, CCDC57, ATP1A4, DCBLD2, PTPRM, RNF145, TMEM106B, SCD, CHD9, UQCRC1, CSNK2A2, ANKRD11, RTN4, SOS2, BICDL1, SRSF10, KIAA0232, PCLO, FTH1, SPECC1, DUSP12, MCM3AP,
ACOT7, OGDH, CELF1, ACSS2, ANXA2, C1S, FGA, FRK, NAA50, ST3GAL1, TKT, GLDC, TPD52L2, USP33, ECHDC2, EMP2, NAV2, IPMK, EBPL, DSCAM, PTPRK, CORO2A, G3BP2, DHRS3, CDH17,
ADGRL1, GTF2IRD1, FAM222B, SEC63, TGFBR3, KRT8, KLHL29, CTSS, ZNF260, CLPX, ABTB3, PARD6B, CYP3A5, RBM20, SVIL, GREB1L, MREG, KRT7, CALM1, SYBU, AKAP11, SPSB1, FGD4, DPYD, PON2,
TLN1, ANKRD36C, PTK2B, PDGFC, ELOF1, EPS15, DCTN1, FZR1, COX4I1, ERGIC1, NEMF, TMSB10, BCL6, OSBPL9, PFKFB3, BLTP1, ACSL1, COBLL1, MYEOV, NEBL, SLC2A14, TUT7, S100A11, B4GALT1, DGKH,
ADGRG2, ARHGAP24, HMGCS1, TRIO, WWC2, PAPPA, ITGA1, MVP, ST3GAL5, VWA8, ATG10, FLNB, PLCE1, PHF20, B4GALT5, MROH1, PKP2, ABHD2, GALNT18, ENTPD2, SEC22C, CYTH3, CST2, TXNDC11, MRTFA,
DHCR24, PCDH9, PPARGC1B, EGFR, MGLL, CPEB4, MEGF9, CPM, TGM2, ACTN1, GLIS3, ENAH, BRWD3, STAT6, ITPKC, MRPL12, SLC7A7, AKAP10, TNS4, MPRIP, DENND4C, CEACAM19, BIRC3, ZFAND5, KANK2,
ZHX3, MAOA, IGF2BP3, BMP1, ABLIM2, S100A10, DNAJC15, ALDH2, SEC31A, RALGAPA2, MMP28, CAPN2, FARP1, CALD1, DCAF5, AKAP12, TOP2B, ITSN1, UNC45A, AKR1C3, EXTL2, ATRX, PRICKLE1, DYM, AKAP13,
DSPP, NIBAN2, CTNNA3, RAPH1, PLPP1, PRP4K, MALT1, IDH3B, ENO1, MAVS, NARS1, NRP2, STXBP5, EPB41L4A, PPM1B, LETMD1, TMED10, LDHA, RDX, TPM4, MGST1, PIP5K1A, CAMKMT, ABCG2, NDUFA13,
SHC1, SLC25A12, PPM1H, USP53, ARSG, NDUFS1, OSBPL1A, LONP2, PHLPP1, SLC38A1, USP9X, GRAMD1A, TSKU, YAP1, VCL, JADE2, IPO5, MT2A, C1R, EEA1, LDHB, STOM, BNC2, SCMH1, RRBP1,
PTEN, WASHC4, HPGD, NRCAM, HECTD1, HSPA5, DDIT4, PRDX5, DLG1, PIKFYVE, LTN1, COPE, FGD6, AKR1C1, CAV1, MARK2, ATP10A, FNBP1L, IGFBP4, BTN3A3, TXN2, MKNK2, DOCK4, CDC42BPB, LEPROT

Down-regulated or lower (500):
AATF, ABCC1, ABCC2, ABCC3, ACACA, ACBD6, ACER3, ACLY, AGAP1, AGO3, AGR2, AHI1, AKR1B10, AKT3, ALCAM, ALDH3A1, ALDH3A2, ANKIB1, ANXA4, AOPEP, APBB2, ARHGAP10, ARHGAP11B, ARHGAP12, ARHGAP17,
ARHGAP18, ARHGAP21, ARHGAP26, ARHGAP35, ARHGEF28, ARID4B, ARL15, ASPH, ASPM, ATF7IP, ATP1B1, ATP2B1, ATP9A, AUTS2, AVEN, AVL9, AXL, BABAM2, BAIAP2L1, BASP1, BAZ1B, BCAS1, BHLHE40, BICD1, BIRC6,
BMPR1B, BRAF, BRCA1, BRI3BP, BRIP1, BTBD7, CA12, CACNA2D1, CAMK2D, CAMSAP2, CANX, CAPZA1, CBX5, CCDC138, CCT4, CD44, CD81, CEACAM6, CENPF, CEP78, CFH, CKAP2, CKAP4, CLASP2, CLASRP,
CLDN2, CLIP1, CLIP2, CLSTN1, CLU, CMIP, CNKSR3, CNNM1, CNOT10, CNTN1, CNTNAP3, CNTNAP3B, COL27A1, COMMD1, CPLX2, CRIM1, CRTC3, CSE1L, CSGALNACT1, CSTPP1, CTCF, CUX1, CYB5B, CYFIP1, CYP24A1,
CYRIB, CYSTM1, DDX42, DDX50, DDX6, DENND1A, DENND5B, DGKD, DIAPH3, DLG5, DNAJC7, DNM1, DNMBP, DNPEP, DOCK10, DOCK5, DST, DTL, EBF1, ECE1, ECT2, EDN1, EGLN1, EHBP1, EIF4G3,
EML4, EPAS1, EPHX1, EPS8, ERC1, ERC2, ETFA, ETNK1, ETV6, EXOC6, EXOC6B, FAF1, FAM107B, FAM168B, FANCI, FAT1, FBXO11, FBXW7, FCGBP, FILIP1, FLNA, FLVCR1, FN1, FNDC3B, FOSL1,
FOXA2, FOXP1, FRYL, FTL, FTO, GABRB3, GALNT15, GAPDH, GCLC, GCLM, GCNT2, GDI2, GEN1, GFPT1, GLG1, GMDS, GNAQ, GOLGA4, GOLM1, GOLM2, GORASP2, GPATCH8, GPC1, GPCPD1, GPRC5A,
GPX2, GRAMD1B, GSE1, GSTCD, GULP1, HECW1, HIBADH, HIP1, HJURP, HLCS, HNF1A, HNRNPM, HNRNPUL1, HSP90AA1, IER3, IGF1R, IGFBP3, IGSF11, IMMP2L, IPO7, ITGB1, JMJD1C, JUP, KANK1, KANSL1,
KDELR1, KIAA1549, KIF13A, KIF18A, KIF18B, KIF5B, KIFC3, KMT2A, KMT2E, KPNA2, KPNB1, KYNU, LAMC1, LARGE1, LARP1, LARP4B, LIN52, LITAF, LMNA, LOC112694756, LONRF2, LPGAT1, LPP, LRP10, LRP6,
LRP8, LRRFIP1, LSM14A, MACF1, MAP3K1, MAP3K14, MAP3K2, MAP3K21, MAP4K4, MAP7, MAPK8, MAST4, MB21D2, MBTD1, MCM4, MCU, MDM2, MED13L, MFHAS1, MIS18BP1, MKI67, MKLN1, MLEC, MLLT3, MORC4,
MPG, MPHOSPH9, MSH3, MSRB3, MTCL2, MTUS1, MUC5AC, MUC5B, MUSK, MYADM, MYO10, MYO18A, MYO19, MYO1E, NAA25, NAP1L1, NBEA, NCAPD2, NCAPG2, NCOA2, NCOA3, NF1, NFAT5, NFE2L2, NFX1,
NHS, NIPA1, NIPBL, NOSTRIN, NPAS2, NQO1, NR3C1, NR4A2, NR6A1, NRF1, NRG1, NSD2, NSMCE2, NSRP1, NT5C2, NT5C3A, NUCKS1, NUP160, OPHN1, OSBPL10, PARD3, PBX1, PCDHB16, PCNX2, PDE10A,
PDE1C, PDE4B, PDE4D, PDE7B, PDE8A, PDLIM5, PHC3, PHF14, PHLPP2, PIR, PKM, PLA2G4A, PLCB1, PLCH1, PLD5, PLEKHA6, PLEKHH2, PMEPA1, POLA1, POLG2, POLK, POLR2A, POU2F1, PPM1G, PPP1R12A,
PPP1R9A, PPP2R5E, PPP3CA, PPP6R3, PRAG1, PRKCA, PRKCE, PRKDC, PRPF40A, PRPF8, PRR11, PRRC2C, PTBP3, PTGR1, PTPN4, PTPRA, PTPRF, PUM2, R3HDM1, RAB10, RAB3B, RAD51B, RAP1B, RAP1GAP2, RBFOX3,
RBL1, RBM47, RBMX, RBPMS, RCOR1, RERE, RGS17, RGS3, RHOA, RHOBTB1, RHPN2, RNASE12, RNF19A, RNF213, RNF216, ROCK2, RPL23, RPL27A, RPL4, RPLP0, RPLP1, RPN1, RPS2, RPS4X, RPS6KA3,
RPTOR, RSBN1L, RSPO3, RTTN, SCAF11, SCFD1, SEC23A, SEPTIN10, SEPTIN7, SEPTIN9, SETBP1, SETD2, SF1, SH3PXD2A, SH3RF1, SIPA1L3, SLC12A2, SLC1A5, SLC22A23, SLC23A1, SLC41A2, SLC7A11, SLC7A5, SLIT3, SLTM,
SMAD2, SMAD3, SMC1A, SMC4, SMG6, SOS1, SP3, SPAG1, SPAG9, SPATS2, SPTLC2, SQSTM1, SRBD1, SRPK1, SRPK2, SRSF4, ST3GAL2, ST6GAL2, STIL, STK32B, STT3B, SUZ12, SYNJ2, SYT1, TACC2,
TAF15, TALDO1, TANK, TAOK1, TBL1X, TCF12, TCF7L2, TESC, TET3, TFG, TGIF1, TGOLN2, TLK1, TM4SF20, TM9SF3, TMEM123, TMPO, TMTC2, TNFRSF10B, TNKS2, TNPO1, TNRC18, TOB1, TOP2A, TP53,
TP63, TPD52, TPI1, TPM3, TPR, TPX2, TRA2A, TRPC4AP, TSPAN4, TTC17, TTC28, TUBA1B, TUBA1C, TUBB, TULP3, TXNRD1, UACA, UBE2D2, UBE2G1, UBE2L3, UBE3C, UNK, URI1, USP3, USP34,
USP48, UTP20, UTRN, VCAN, VMP1, VPS72, VTI1A, WAC, WDR62, WRN, WWOX, WWP1, XPO1, XPR1, XRN2, YIPF4, YWHAE, YWHAG, YWHAQ, ZDHHC20, ZFAND3, ZFR, ZMAT4, ZNF652, ZSWIM6
